# BA-44-SG89_10uM

Organism: Homo sapiens
Source: Harmonizome dataset NIBR DRUG-seq U2OS MoA Box Gene Expression Profiles
Set type: drug perturbation
Association: gene-drug perturbation associations by differential expression of gene following drug perturbation
Measurement: gene expression by RNA-seq

Dose=10uM, {4-[4-(6-Isopropoxypyridin-3-yl)-5-(4-trifluoromethoxyphenyl)-oxazol-2-ylmethoxy]-2-methylphenoxy}acetic Acid targeting PPARA, PPARD (Novartis, 11678481)

Increased expression (17):
ECH1, RPL37A, UQCR11, RPLP2, POLR2I, TSTD1, MRPL52, LAMTOR4, FAU, ZNF90, TOMM5, TMEM9, RPL34, MRPL36, RPS15, ATOX1, RPL32

Decreased expression (41):
- RPL11 (ribosomal protein L11)
- RXYLT1 (ribitol xylosyltransferase 1)
- NFKBIA (NFKB inhibitor alpha)
- RBPJ (recombination signal binding protein for immunoglobulin kappa J region)
- LRRC37B (leucine rich repeat containing 37B)
- PPDPF (pancreatic progenitor cell differentiation and proliferation factor)
- RPS14 (ribosomal protein S14)
- TARDBP (TAR DNA binding protein)
- CDC20 (cell division cycle 20)
- UBAP2 (ubiquitin associated protein 2)
- MYL6 (myosin light chain 6)
- DCAF7 (DDB1 and CUL4 associated factor 7)
- SAV1 (salvador family WW domain containing protein 1)
- IFNGR1 (interferon gamma receptor 1)
- ZSCAN29 (zinc finger and SCAN domain containing 29)
- GFM2 (GTP dependent ribosome recycling factor mitochondrial GFM2)
- SF3B6 (splicing factor 3b subunit 6)
- HRNR (hornerin)
- SPG21 (SPG21 abhydrolase domain containing, maspardin)
- LDHB (lactate dehydrogenase B)
- WTAP (WT1 associated protein)
- GOLGA4 (golgin A4)
- ALDH9A1 (aldehyde dehydrogenase 9 family member A1)
- FRMD5 (FERM domain containing 5)
- BRF2 (BRF2 general transcription factor IIIB subunit)
- INTS4 (integrator complex subunit 4)
- RNF11 (ring finger protein 11)
- KIF5B (kinesin family member 5B)
- TOR1B (torsin family 1 member B)
- C1orf216 (chromosome 1 open reading frame 216)
- DAND5 (DAN domain BMP antagonist family member 5)
- CMTM3 (CKLF like MARVEL transmembrane domain containing 3)
- PCMT1 (protein-L-isoaspartate (D-aspartate) O-methyltransferase)
- PMEPA1 (prostate transmembrane protein, androgen induced 1)
- NMRK1 (nicotinamide riboside kinase 1)
- CERS6 (ceramide synthase 6)
- FHL2 (four and a half LIM domains 2)
- SAPCD2 (suppressor APC domain containing 2)
- KPNB1 (karyopherin subunit beta 1)
- DDX10 (DEAD-box helicase 10)
- MAGED1 (MAGE family member D1)

Link: https://pubchem.ncbi.nlm.nih.gov/compound/11678481
